Gene set: SA-1921816
Species: Homo sapiens
Database: Harmonizome dataset LINCS L1000 CMAP Chemical Perturbation Consensus Signatures
Set type: small molecule perturbation
Association: gene-small molecule associations by differential expression of gene following small molecule perturbation
Measurement: gene expression by L1000 assay

Increased expression (4):
- NFKB2 (nuclear factor kappa B subunit 2)
- RPS4Y1 (ribosomal protein S4 Y-linked 1)
- TES (testin LIM domain protein)
- MKNK1 (MAPK interacting serine/threonine kinase 1)
